# TRIB1 knockdown 96h HEPG2

Organism: Homo sapiens
Source: Enrichr library L1000 Kinase and GPCR Perturbations
Set type: genes differentially expressed after knockdown, knockout, mutation or overexpression of the named gene
Resource: https://clue.io/

Up-regulated or higher (300):
A4GNT, ACSL6, ADAMTS13, ADAMTS6, ADAMTSL4, ADCYAP1R1, ADGRE3, AGGF1, AIRIM, AKAP13, APBA1, ASCL2, ASIC3, ASIP, ASMTL-AS1, ATF7, ATP6V0A2, AUNIP, AVPR1A, BMP10, BTBD18, BTN2A3P, CACNA1C, CACNB2, CACTIN,
CCDC85C, CD28, CDK2, CDKL2, CEP104, CEP164, CEP41, CEP83, CHRNB3, CHRNE, CIITA, CIZ1, COL19A1, COLEC10, CPSF1, CRHR1, CRHR2, CSF2, CTRL, CXCR6, CYP2A7P1, DCAF1, DCAF4, DDX28, DELEC1,
DGCR8, DHX34, DIAPH2-AS1, DISC1, DLGAP2, DNAJC16, DOK3, DOT1L, DYRK1A, EPB41, ERICH1, FAM106A, FAM13C, FASLG, FBXL6, FCGR1A, FFAR3, FGF22, FLJ20712, GABRQ, GALR2, GALR3, GARNL3, GART, GCM1,
GDAP2, GDF15, GFRA3, GLE1, GML, GNRHR, GPR50, GPR63, GRAP, GRIP1, GRK1, GRK6, GRTP1, GSTCD, GTF2A1, H3-4, HAND2, HAUS5, HCG26, HERC3, HES2, HIC1, HS3ST3B1, HSPBAP1, HTR1A,
HYDIN, IDUA, IFNA2, IFNA6, IFNW1, IGFLR1, IKBKB, IL17A, IL2, IL21, IL3, IL4, INCENP, INPP5B, JAK3, KANSL3, KCNA2, KCNG1, KHDRBS1, KIAA1654, KLHL1, KLHL29, KLHL35, KLK15, KRT38,
KRT84, LAMA1, LCOR, LENEP, LHX5, LIM2, LINC00474, LLPH, LMX1B, LOC100129648, LOC100130331, LPAL2, LRRC3, LRTM1, LY9, MADCAM1, MAGOH2P, MARS1, MASP1, MCF2, METTL4, MGAT5, MGC2889, MPP3, MRPS18C,
MTHFSD, MTNR1A, MTNR1B, MUSK, MYO10, N4BP2L2-IT2, NEMP1, NEUROD4, NHERF4, NPAT, NRP2, NSUN7, NTN3, NUP54, ODF1, OPRL1, OR10C1, OR12D2, OR1A2, OR1F2P, OR2S2, OR3A2, OR5I1, OR6A2, OR7E19P,
OTUD4, PAPOLG, PCDHA10, PCDHA5, PCDHGA11, PFKFB2, PIAS4, PIK3C2G, PIK3C3, PKD2L2, PLA2G2E, PNLIPRP2, POP1, PPARD, PPFIA3, PRAMEF10, PRAMEF12, PRKCG, PRPF38B, PRR34, PRSS53, PSG11, PTPRJ, PTTG2, PVT1,
PWP2, PYGO1, QTRT2, RAB40AL, RACK1, RAD52, RASSF8, RBM19, RBM26, REXO4, RIPPLY3, RLBP1, RNF185, RPS28, RXRB, S1PR2, SAFB, SART3, SBF1, SCAND2P, SCLY, SCN5A, SEMA6D, SENP3, SFSWAP,
SH2D3C, SH3BP2, SIGLEC5, SIK2, SIKE1, SIPA1L3, SIRT7, SLC25A30, SLC25A42, SLC5A4, SLC66A3, SLC6A9, SLC7A1, SLC7A4, SMCHD1, SMIM2, SNIP1, SNX29, SPIDR, SRSF11, SUV39H2, SYMPK, SYNGR4, SYT12, SZT2,
TAF6L, TAS2R13, TAS2R8, TBL1Y, TBX1, TIAM1, TIAM2, TMEM183A, TMEM238L, TMEM39A, TNPO2, TNR, TPSD1, TRAPPC10, TRAV8-3, TREH, TRPC7, TRPV1, TUBA1C, U2AF2, UCP1, ULK4, URB1, UTP25, VAC14,
VENTXP1, VWA7, WNT1, XCR1, XPNPEP3, XYLB, YTHDC2, ZBED4, ZBTB6, ZBTB7A, ZCCHC14, ZCCHC4, ZKSCAN8, ZNF202, ZNF324B, ZNF391, ZNF460, ZNF473, ZNF507, ZNF549, ZNF639, ZNF749, ZNF771, ZSCAN12, ZZEF1

Down-regulated or lower (300):
ABI2, ACOT11, ACSBG1, ADAM22, ADCY10, ADRA1D, AFTPH, ANKRD53, ANKS1B, ANP32CP, AP4M1, AP4S1, APH1B, ARHGEF17, ARL3, ARMC7, ASIC4, ATP1B4, ATP2B3, ATP6V1D, B3GAT1, B9D1, BAHD1, BCAP31, BORCS6,
BTBD7, C13ORF41, C1orf50, C3orf18, C3orf36, CACNA1S, CACNA2D1, CACNB1, CACNB4, CACNG5, CAPN11, CARF, CASC3, CAT, CAV3, CCDC82, CCDC87, CD2BP2, CDH8, CDK5R2, CFL1, CINP, CNGB1, CNOT4, CRCP,
CRK, CRYBG2, CSNK1G1, CT55, CTDSP1, CUL7, CYLC2, CYP2U1, CZIB, DALRD3, DCTN1, DENND4C, DGCR11, DHRS7, DKFZP434A062, DNAJC28, DOC2A, DOK4, DRG1, DRICH1, DTX2P1-UPK3BP1-PMS2P11, DUSP22, EEF1A1, EFNB3, ELAC1,
ELP6, ENSA, ERG28, ERGIC3, EXOG, EXTL3, FAAP24, FAM124B, FAM131B, FAM149B1, FAM182A, FAM182B, FAM186A, FBXW10B, FDFT1, FER1L4, FEZ2, FGF12, FGF6, FLJ11292, FRS3, FSHR, GAD2, GAGE1, GAPDH,
GLRA1, GP5, GP6, GPC1, GPR37L1, GRIA3, GRIK5, H2AP, H2BC15, HCN2, HCRT, HDAC11, HECW1, HIGD1B, HOXB8, HPSE2, HTR5A, HTR6, ID2B, IGH, INTS3, IQCK, IQSEC2, IQSEC3, IRGC,
ISG20L2, ITGB1, JMJD7, KCNH1, KCNJ5, KIAA0319, KIAA0509, KIF25, KIF25-AS1, KIF26B, KIR2DS1, KNL1, KRT8P12, KSR1, LDAH, LGALS14, LOC100287483, LOC100287590, LOC100507164, LOC100507630, LOC1720, LOC400084, LOC51145, LOC57399, LRRN2,
LZTS1, MAG, MAP1A, MAP2K7, MAPRE3, MED27, MEPE, MR1, MRPS14, MRTFA, MSH3, MTHFR, MTNAP1, MVK, MYH14, MYOM2, NDRG3, NECTIN1, NF1, NF2, NFU1, NKX2-1, NOVA2, NPR1, NPY2R,
NR0B1, NR6A1, NRIP2, NSFL1C, NUDT7, OGG1, OPRM1, OR2F1, ORC4, PCDHA2, PCDHGB6, PCYT1B, PHAF1, PHF21A, PHF24, PIN4, PLCB1, PLD2, PLPPR2, PMF1, PMS2P1, PMS2P2, PMS2P5, POM121L2, POU3F4,
PPIAL4A, PPP2R2B, PPP2R2D, PPP4R4, PSMB5, PTAFR, PXMP4, QTMAN, RABIF, RARG, RAX, RBMS2, RBP3, RECQL5, RGS12, RGS6, RPL23A, RPL27, RPL30, RPL32, RPL39, RPL41, RPL7A, RPL9, RPLP0,
RPLP1, RPS10, RPS15, RPS18, RPS19, RPS23, RPS27, RPS3A, RPS4X, RPSA, RUNX2, S100A4, SCN2B, SH3GLB1, SHCBP1L, SIL1, SLC12A4, SLC16A8, SLC35F6, SMAD5-AS1, SMURF1, SNCG, SP3P, SPACA1, SPAG7,
SPAG8, SPAM1, SPATA31C2, SPRED2, SQSTM1, SRCAP, SSTR3, ST8SIA2, STAMBP, SUMO1, TBC1D29P, TCP10L, TCP10L3, TCTN3, TEX15, TFDP3, THAP3, THNSL2, THPO, TIMP1, TMEM63A, TMEM94, TNKS, TNNI3K, TNXB,
TP53AIP1, TP53TG5, TRGV5, TRMT44, TRMT9B, TSKS, TTLL5, TUBGCP4, UBC, UCP3, USP49, VAMP5, VN1R1, VPS45, WSCD2, ZKSCAN5, ZMAT5, ZMYM5, ZNF174, ZNF205-AS1, ZNF253, ZNF286A, ZNF85, ZNRF4, ZSCAN2
